# BRD-K55504273

Organism: Homo sapiens
Source: Harmonizome dataset LINCS L1000 CMAP Chemical Perturbation Consensus Signatures
Set type: small molecule perturbation
Association: gene-small molecule associations by differential expression of gene following small molecule perturbation
Measurement: gene expression by L1000 assay

Increased expression (7):
DCAF10 SPRED2 POGLUT1 SIPA1L1 HYAL4 EIF5 ZNF710

Decreased expression (24):
- POLR2I (RNA polymerase II subunit I)
- COX6B1 (cytochrome c oxidase subunit 6B1)
- ABCF1 (ATP binding cassette subfamily F member 1)
- SYNGR3 (synaptogyrin 3)
- ADAM10 (ADAM metallopeptidase domain 10)
- LRFN3 (leucine rich repeat and fibronectin type III domain containing 3)
- SDHAF1 (succinate dehydrogenase complex assembly factor 1)
- CAPNS1 (calpain small subunit 1)
- RBM42 (RNA binding motif protein 42)
- CSGALNACT1 (chondroitin sulfate N-acetylgalactosaminyltransferase 1)
- KMT2B (lysine methyltransferase 2B)
- ABL1 (ABL proto-oncogene 1, non-receptor tyrosine kinase)
- PGBD5 (piggyBac transposable element derived 5)
- HEXA (hexosaminidase subunit alpha)
- CRYBA2 (crystallin beta A2)
- GPI (glucose-6-phosphate isomerase)
- TBCB (tubulin folding cofactor B)
- RFC5 (replication factor C subunit 5)
- DLGAP2 (DLG associated protein 2)
- SLC38A1 (solute carrier family 38 member 1)
- PPP3CA (protein phosphatase 3 catalytic subunit alpha)
- CSNK2B (casein kinase 2 beta)
- RPL39L (ribosomal protein L39 like)
- GNAS (GNAS complex locus)
